Organism: Homo sapiens
Source: Harmonizome dataset Tahoe Therapeutics Tahoe 100M Perturbation Atlas
Set type: drug perturbation
Association: gene-drug perturbation associations by differential expression of gene following drug perturbation
Measurement: gene expression by RNA-seq

Increased expression (100):
AKAP12, FTH1, HIVEP2, CRIM1, PDLIM5, ZSWIM6, STC1, PITPNC1, PPP1R15A, HERC4, ERRFI1, ELL2, RPS2, RPS3, EPAS1, RPS12, INTS6, RPL37A, MCL1, HSP90AA1, RPS17, UACA, EEF2, RPS27A, RPL26,
DUSP16, BMP6, FLNA, NPM1, MACF1, CEMIP, SRRM2, GBE1, EGFR, MYH9, RPL35A, MICAL2, ABTB2, SHANK2, ABL2, UBASH3B, FRMD6, FAT1, FMNL2, TNS1, SAMD4A, RPL31, ATF4, AADAC, ALCAM,
MAP4K4, CTBP2, SHB, GOLGB1, ST6GAL2, RPL11, TGFBR1, RPS8, ETNK1, PCBP2, MSN, PLEC, CSNK1A1, AGO2, TCIM, SP100, RPS7, ERN1, PMEPA1, PRRC2C, AHNAK2, PPP6R3, GFPT2, DUSP5, ZFP36,
BRD2, ZNF638, NRIP1, RACK1, RHCG, ST3GAL1, DYNC1H1, ACTN1, SPSB1, MYL6, RPS14, LMO7, HNRNPA1, PRKCE, RPL9, LAMC2, USP47, WWOX, SMAD3, PEAK1, KANK1, KLF5, PALM2AKAP2, SFPQ, HMGA2

Decreased expression (100):
GAPDH, SERPINE1, IGFBP4, PABPC1, AKR1C2, TXNRD1, USP3, KCTD9, TOP2A, CA12, PAPPA, FNDC3B, NAMPT, FTL, ERO1A, KRT81, EHBP1, SBF2, EFNA5, ACTG1, PGK1, MT1X, CYP24A1, MAP1B, TMSB10,
PTPRJ, ITGB1, ARL6IP1, SOD2, TNS3, TKT, CSGALNACT1, S100A10, UBC, RIN2, KDM3A, HELZ, RTN4, COXFA4L3, NCOA7, NUCKS1, ANXA2, STAT1, HIF1A, OSMR, DENND4C, ZBTB20, PHLDB2, NRP1, HSPA5,
NPEPPS, TRIO, SPAG9, NCOR1, PKM, PARP14, KPNB1, MAP3K2, RBPJ, ALDH1A1, RNF213, ARHGAP26, RAB1A, PNPT1, S100A6, ASPH, RAI14, PTK2, ANLN, ADAM9, CNOT2, TM9SF3, NDRG1, TMEM123, PTBP3,
POTEF, KCMF1, TPM4, GPCPD1, TGFBI, TMOD3, AKR1B1, TBC1D5, KHDRBS1, LPGAT1, WDR45B, CD99, PDE4D, SLC35F3, LOC112694756, OLA1, TPM1, AGFG1, TANC2, AP3B1, FGD6, ZNF292, RPL32, PTPRM, AOPEP

Gene set: Fluvoxamine (maleate)_A549
Fluvoxamine (maleate) perturbation in A549 cell line (Tahoe Therapeutics)
